Gene list: CPC008 HT29 6H-trichostatin a-10.0
Species: Homo sapiens
Database: Enrichr library LINCS L1000 Chem Pert
Set type: genes differentially expressed after treatment with a drug or compound
Resource: https://clue.io/

Up-regulated or higher (167):
AAK1, ABCC8, ABR, ACOX3, ACTN2, ADH5, AGPAT1, AKAP1, AKAP10, AKR1C2, ALAS1, ALDH18A1, ALDH1B1, ALOX15, AMPH, AMT, ANXA11, APBA1, APBB2, APOE, ARHGAP28, ARID1A, ARSD, ATF5, ATP6V0A2,
AVP, BAP1, BAX, BBS9, BFSP2, BID, BIRC2, BSPRY, C1orf35, C21orf91, C3orf36, C6orf120, CA12, CA5BP1, CACNA1D, CACYBP, CALM1, CAPN9, CAPZB, CBLL1, CCDC144A, CCHCR1, CCNA1, CCNA2, CCR2,
CCT6A, CD2BP2, CD3E, CD7, CD84, CDKN2A, CENPC, CEP68, CFH, CFI, CHCHD7, CHIT1, CIB2, CLEC16A, CLU, COCH, COL11A2, COL18A1, COL1A1, COQ8A, CORIN, CPN2, CPNE6, CRAT, CRH,
CRISP1, CTNNA1, CXCL3, DDX52, DGCR8, DHRS12, DICER1, DLG2, DLK2, DMTN, DNAH3, DNAJB1, DNASE1L3, DNMT3L, DSG2, DST, DUSP1, EDA, EEF1D, ELK1, EML3, ENSA, EPHA3, ESRRA, FAM168B,
FAM182B, FBXL14, FBXL6, FBXO24, FGF8, FKBP3, FOXO4, FRMPD1, FSHB, GADD45A, GALC, GALNT3, GALR2, GGA1, GHR, GNAI3, GNAQ, GOLGA1, GOLGA2, GPER1, GRM1, GTF2E2, GTF2H3, GUK1, HADHB,
HERC6, HFE, HNRNPH2, HSP90B1, HSPH1, IGFBP1, IGHM, IKBKB, ISOC1, KIAA0753, KIT, KYAT3, LAMA3, MAP3K4, MAP3K7CL, MCOLN1, MELK, MKNK1, MLLT11, MPC2, NREP, PHGDH, PIN1, PLS1, PLSCR3,
POGLUT2, POLG2, PPIG, PRKCQ, PTK2B, RXYLT1, SDHAF3, SLC25A14, SLC35F6, STK10, TAF9B, TEDC2, TJP1, VCAM1, ZNF451, ZNF586, ZNF593

Down-regulated or lower (89):
KRT4, KRT19P2, ZNF365, PDE4DIP, CHL1, ZYX, NIPSNAP1, BAHCC1, JMJD6, MVB12B, ZNF783, FXYD7, CDC14A, IFNGR1, FAM149B1, ZNF148, ZSCAN16, PRR15L, CDK5RAP3, CUL9, OR7C1, LILRB3, HTR3A, ZZEF1, DBP,
DMAC2L, ZNHIT3, BEX4, CDX1, DCAF8, DPYSL4, FKBP1A, DDIT4, HR44, ASAP2, MST1R, ZNHIT2, IFNA2, NPRL2, HFE, CLCNKB, TUBB6, IFNA14, ZSCAN12, ZNF232, PCM1, EVA1B, SMNDC1, ATP2A3, FAM153A,
KCNA6, ALX3, NRP2, CRIM1, NOX1, ZNF839, DAXX, GPR137, ATP2B1, IGF2BP2, AKTIP, NALF1, ARHGAP26, SH3BP5, COX7A2, RFX5, STAT5B, OSBPL1A, HSPA14, ZRSR2, ZNF787, ZNHIT6, PSMD10, KIAA0509, CEP57,
FBXO28, IDH2, TM4SF1, AK4, DMC1, LRP3, ASGR1, TMPRSS3, HIP1R, IRF5, L1CAM, ZNF79, ACTR2, FRMPD4
